# MGS1238 Murine age9to12wk heart oral dose fatty acid trilinolenin PPARalphaKO v WT GSE30495

Organism: Mus musculus
Source: Enrichr library SysMyo Muscle Gene Sets
Set type: genes differentially expressed in disease samples or models against controls
Resource: http://sys-myo.rhcloud.com/

Down-regulated or lower (169):
Dock8, Ehhadh, Bmpr1a, Gpam, Stom, Lima1, Fads3, Acaa2, Hmgcs2, Nfia, Rab12, Abcd3, Rc3h1, Ppp1r3d, Impa2, Ephx2, Dgat2, Mxi1, Arl2, Abhd1, Map7, Vldlr, Nudt9, Trp53inp2, Pex19,
Ift70b, Acot1, Aplp2, Myl12a, Smpd2, Syk, Pxmp4, Scn4b, Cpt2, Bri3bp, Mettl28, Nfe2l1, Otud7b, Tacc2, Fgf9, Fitm2, Acadm, Hsdl2, Etfdh, Apex2, Rgs10, Susd6, Pfkfb1, P3h4, Lrrc39,
Tshz1, Mlycd, Slc25a22, Acadl, Retsat, Gpat3, Agpat3, Ankrd37, Pank1, Slc25a42, Serpine1, Chkb, Plin5, Cers6, Acsl1, Saraf, Fbp2, Tmem41a, Prrg1, Ccng2, Fbxo21, Rgs2, Mettl9, Apbb1, Mapre3,
Dnah8, Gm10638, Hsd17b11, Gna12, Cdk6, Lipe, Coq3, Mboat7, Pgm2, Eci1, Fas, Plod2, Bdnf, Scarb2, Cidea, Plaat1, Ucp3, Deptor, Mmd, Tmem135, Bfar, Tmem182, Aox1, Arc, Glo1,
Acadvl, Ttc7, Me1, Vwa8, Dcp1a, Acox1, Acat1, Cyp4b1, Npc1, Plbd1, Acads, Slc40a1, Acot2, Decr1, Dsg2, Zfp46, Hsd17b4, Yae1d1, Ctla4, Tesc, Rnf152, Fgf1, Creg1, Agpat2, Rmc1,
Ier3, Fah, Pdk4, Hadh, Adra1b, Ppara, Prss53, Palld, Pex11a, Acta1, Arel1, Slc22a5, Aldh9a1, Paqr9, Elmod3, Slc25a20, Otud4, Gm11451, Lgals4, Art4, Hspb6, Rab9, Zdhhc14, Iba57, Hadhb,
Mpped2, Ptpn3, Inpp4b, Hadha, Ube2h, Slc17a7, Arhgef12, Eci2, Lpcat3, Ech1, Gk, Tbx6, Fkbp10, Dhrs4, Cat, Ptp4a1, 6820408C15Rik, Igsf23, Pkd2l2

Study: GSE30495
